CPC019 HT29 6H-BRD-K46373671-10.0
Homo sapiens, Enrichr library LINCS L1000 Chem Pert

Set type: genes differentially expressed after treatment with a drug or compound
Resource: https://clue.io/

Up-regulated or higher (31):
ADAM23, ADAMTS2, AKR1C1, AQP1, ATF4, ATP6V1D, AZI2, BABAM2, C2, C9, CALM1, CARMIL1, CASP10, CCL19, CCL5, CDC45, CEP83, CRYZ, CTBP2, CYFIP2, DNAH3, EHMT1, EPRS1, FEV, GYS1,
HESX1, HSD17B11, MELK, MIR9-1HG, NTRK2, PTK2B

Down-regulated or lower (32):
- ARSD (arylsulfatase D)
- ATG9A (autophagy related 9A)
- BTD (biotinidase)
- CAPZA2 (capping actin protein of muscle Z-line subunit alpha 2)
- CXCR4 (C-X-C motif chemokine receptor 4)
- EPS15 (epidermal growth factor receptor pathway substrate 15)
- HTR2C (5-hydroxytryptamine receptor 2C)
- HUS1 (HUS1 checkpoint clamp component)
- IFT122 (intraflagellar transport 122)
- IGHMBP2 (immunoglobulin mu DNA binding protein 2)
- INF2 (inverted formin 2)
- ING1 (inhibitor of growth family member 1)
- ITCH (itchy E3 ubiquitin protein ligase)
- ITGA2 (integrin subunit alpha 2)
- ITM2B (integral membrane protein 2B)
- KCNJ5 (potassium inwardly rectifying channel subfamily J member 5)
- KIF18B (kinesin family member 18B)
- KLHL9 (kelch like family member 9)
- KRT19P2 (keratin 19 pseudogene 2)
- KRT5 (keratin 5)
- L1CAM (L1 cell adhesion molecule)
- LRTM1 (leucine rich repeat transmembrane protein 1)
- NOS2 (nitric oxide synthase 2)
- NPEPL1 (aminopeptidase like 1)
- NR4A3 (nuclear receptor subfamily 4 group A member 3)
- PPIA (peptidylprolyl isomerase A)
- PRX (periaxin)
- PTMA (prothymosin alpha)
- RPA1 (replication protein A1)
- RREB1 (ras responsive element binding protein 1)
- SERPINB13 (serpin family B member 13)
- TBC1D1 (TBC1 domain family member 1)
